Gene set: Rna-Sequencing Avf-Ckd Murine Model GSE116268 1
Species: Mus musculus
Database: Enrichr library RNAseq Automatic GEO Signatures Mouse
Study: GSE116268
Set type: genes differentially expressed between conditions of a GEO RNA-seq study

Up-regulated or higher (250):
4930453N24Rik, Abhd6, Ace2, Ackr5, Acot9, Acss2, Actg2, Acyp1, Adipoq, Adk, Agr2, Ahsa2, Anp32a, Arsj, Aspn, Bcap31, Bet1, Bex3, Bod1, Bola3, C1galt1c1, Ca3, Cacybp, Cadps2, Ccdc25,
Ccdc59, Ccl12, Ccl19-ps1, Ccnb2-ps, Cd59a, Cdadc1, Cdkn1c, Cdo1, Cetn2, Cfap36, Chac2, Cldn10, Cldn22, Cldnd1, Clec14a, Clpx, Cmpk2, Cnep1r1, Cnih1, Cnn1, Cox20, Crem, Cryab, Ctnnal1, Cyp2j6,
Czib, Decr1, Derl1, Dnajc21, Dstn, Dtd1, Ei24, Eif4a2, Elavl1, Elovl5, Emcn, Enpep, Fam174b, Fam204a, Fcgbpl1, Fdx1, Fibin, Fkbp7, Flacc1, Ftsj1, Fzd3, Gem, Ginm1, Gkap1, Glb1l2,
Gm13889, GM21967, Gm2237, Gm28438, Gm3650, Gm43302, Gm4366, Gm527, Gnal, Gng11, Gpc3, Gper1, Gpx8, Gsc, Gstk1, Gstm2, Gstm5, Gstm7, Gstz1, Gulp1, Gzmc, H2-M9, H2ac19, H2bc23, H2bc4,
Hdhd3, Hikeshi, Hsp90aa1, Hspd1, Ifit3, Ifit3b, Igkc, Iglc3, Il17d, Immp1l, Isg15, Itm2a, Jchain, Jmjd8, Kbtbd3, Khdrbs3, Klhl13, Lap3, Laptm4a, Laptm4b, Lix1, Lrrc71, Macrod2, Maip1, Marchf2,
Marchf5, Mc2r, Mdh1, Mdk, Mfap2, Mfap5, Mgst1, Misp, Mpc1, Mpc2, Mrap, Mrps31, Mtfp1, Mup10, Mup11, Mup14, Mup16, Mup18, Mup9, Mustn1, Myl9, Nbn, Ncbp2, Ndn, Nkiras1,
Nop14, Npr1, Oat, Ogn, Orm1, Ormdl3, Osgin2, Oxct1, Paip2, Parm1, Pbld2, Pcdhb8, Pdcd5-ps, Pdia3, Pdia6, Pgap4, Phf11d, Phgdh, Pla2g12a, Plaat3, Plb1, Plpp1, Pnck, Pnpla3, Rbp4,
Polr3k, Pon1, Postn, Ppa1, Ppid, Ppm1e, Ppp1r14a, Ppp1r1a, Ppp2r2b, Proca1, Prodh2, Prpf38a, Prps1, Prrx2, Ptger3, Pth1r, Pttg1, Pyurf, Rab28, Retn, Rfk, Rida, RP23-220F20.2, Rpe, Rpl39l,
Rxylt1, Sap18, Serf1, Serpina3c, Serpinb9, Sgce, Skp1, Slc16a9, Slc25a29, Slc25a38, Slc39a8, Sncg, Spink2, Spx, St3gal4, St6galnac3, Stk38l, Sycp3, Taf7, Tbc1d19, Tceal9, Me1, Tdrp, Tecr, Tefm,
Tfpi2, Them4, Thoc7, Thrsp, Tmem158, Tmem216, Tmem255b, Tmem50b, Tmem59, Tmx2, Tnmd, Tspan13, Tspan6, Tspan7, Tst, Ube2w, Vcf2, Vtn, Zdhhc1, Zfp184, Zfp354b, Zfp68, Zfp781a, Zfp868, Zfp975

Down-regulated or lower (250):
Ampd3, Slc25a37, Nlrx1, H6pd, Serpinb2, Atp1a3, Celsr3, Pxn, Dna2, Fhod1, Mapre2, Atg2a, Znf41-ps, Bcl2l11, Nptx1, Gjb5, Pik3cg, Apbb1ip, Cd248, Elf4, Rcc2, Tmppe, Mink1, Plekho2, Entpd3,
Lrp1, Hs6st1, Cd101, Abl1, Csf2ra, Wdr81, Camta2, Cerk, P2rx7, Tmem170b, Frrs1, Rtn4rl2, Rnf111, Trim8, Dmxl2, Pitpnm1, Myo5a, Ugt1a7c, Trim41, Stac2, Msln, Piwil2, Sack1f, Dvl2, Rassf2,
Ppm1h, 5031439G07Rik, Zbtb34, Arid3a, Gpr68, Cxcl12, Col5a3, Gsr, Tedc1, Cbl, Ttc7, Galnt2, Emilin2, Mthfd1l, Tmem164, Hand2, Paqr7, Med15, Prkcb, Abr, Ptpre, Gse1, Ubr2, Mafg, Ap5z1,
Il6ra, Diaph1, Fyb1, Ap5b1, Ager, Slc26a11, Ipmk, Pnpla7, Pkn1, Spatc1, Mast3, S1pr3, Sh3tc1, Plcb2, Dpp9, Mms22l, Galnt6, Cacna1d, Slf2, Apobr, Espl1, Ikbkg, Cnr2, Slc38a12, Gak,
Washc2, Bach1, Fanca, Arg1, Myo9b, Rnf44, Dgkz, Zbtb7a, Akna, Slc38a7, Krt80, Fkbp15, Cmklr1, Zmynd8, H60b, Gm15280, Elfn1, Zbtb42, Tbc1d22a, Syk, Rgs11, Rassf7, Limk1, Trappc10, B3gnt7,
Bhlhe40, Pag1, Cabin1, Atxn3, Zfp217, Ceacam16, Fcrlb, Sbsn, Orai2, Pik3r6, C920009B18Rik, Galc, Ptk2b, Plbd2, Slx4, Notch2, Zmiz2, Slc43a2, Slc36a1, Cracr2a, Cpt1a, Dio3, Plekhm3, Adamts14, Btbd8,
Ltb4r1, Pax7, Ddi2, Zfp710, Rab11fip1, Vat1, Gm13241, Fgd3, Casp9, Xpo6, Col24a1, Tmem131l, Radx, Arhgap45, Pdxk, GM20425, Myo1f, Atp8b4, Grin2a, Gm11400, Cxcl5, Mbp, Stk10, Nhlrc3, Stk4,
Tcof1, Slc16a6, Foxj2, Snd1, Nbeal2, Chpf2, Npc1, Mertk, Plxnb2, Ptger1, Myo18a, Fam219a, Fmn1, Gm12070, Fnip2, Nsf, Mindy2, Slc7a5, Map1s, Kdm7a, Brinp3, Iffo1, Dock8, Map3k3, Gnptab,
Katnip, Itgam, N4bp1, Fbrs, Tbc1d9, Aldoc, Sgms2, Tpcn1, Cyp2s1, Rdh10, Fmnl1, Creg2, Prg4, Stab1, Rnf169, Ncstn, Wdfy2, Ap2a1, Nol6, Sgsh, Lcn2, Dnajc5, Inpp5d, Prex1, Tlr8,
Zc3h3, Slc38a1, Rab11fip5, Nfam1, Abca7, Rims3, Zfp385a, Mmp9, Naa40, Mllt6, Abcc1, Pmaip1, Dnm2, Zmiz1, Shcbp1l, Dhx34, Tfe3, Adap2, Zfp993, Pip5k1c, Abcc3, Dock2, Gnpda1, Kntc1, Dhdds
